Gene list: JAK3 knockdown 96h HCC515
Species: Homo sapiens
Database: Enrichr library L1000 Kinase and GPCR Perturbations
Set type: genes differentially expressed after knockdown, knockout, mutation or overexpression of the named gene
Resource: https://clue.io/

Up-regulated or higher (300):
OCLM, ZBTB5, PLAA, PDPK1, ST3GAL5, WTAP, COPS8, GAMT, CHMP6, SKAP2, PGP, CEP104, GLE1, RAB5A, WAC, ZNF207, CGGBP1, KRTAP5-8, SULT4A1, RTN4, NTRK3, MOCS2, CSRP1, ZNHIT6, PIWIL2,
ZC3H14, CILK1, SP110, KLHL18, SMARCA2, STK3, LYRM9, PAPOLG, TPT1, ATRX, RPS15, LARS2, ZNF221, MORC2, STX7, AIMP2, ANXA4, RNF40, SMO, PI4K2A, ERBB3, RAB11FIP3, RPL21, ARHGEF18, NDST1,
LNPEP, UBE2I, VAMP7, AP1B1, DDX27, RNF14, RAD54B, PDC, H3-3B, SRPK2, CASP3, MTCH1, RBL2, ARSA, PLCG1, ZNF222, HPCAL4, ZNF236, PPFIA2, ARFIP1, TAF9, LOC79999, SHQ1, TTC9, LOC400084,
ADH5, SLC25A14, WARS1, FGF23, RIPOR2, RECQL5, PIGC, SLC39A9, CLSTN1, MAML3, MAT2A, FUT4, GALT, IDH1, LYRM2, MAP3K7, EIF4E2, SSX3, ZNF287, HSD17B12, PBRM1, POP1, EXOC1, COPA, NKIRAS2,
TRMT13, IDS, ATOSB, MTO1, SGCD, MRE11, AMIGO2, PKDREJ, CSTF2T, OSGIN2, IKZF2, ENOX2, FLJ20712, FAXDC2, UBC, EYA3, TMEM186, SNN, ATG4B, SLC16A8, MED17, LINC01558, GAD2, RRN3P1, ADAMTS8,
UBE2W, GTF2B, INPP5K, NYX, SAYSD1, STAT5B, SRP14, SYK, ABCF1, UBE2D2, SOX4, CACNA1I, GDF9, MTNAP1, HUWE1, USH2A, SSX2IP, PPP2R2D, ELOC, KPNA1, STAG3L4, POLR1F, EIF2AK1, SRSF8, GABARAPL2,
GTF3C2, WDR77, BAIAP2, PFKFB2, DDX41, C6orf120, PLCH2, RHOBTB2, ARHGEF9, SLC20A2, EAPP, UBXN2B, GDPD2, SNAP25, QTMAN, TECPR2, GPX5, PSME3IP1, KCNA4, GHITM, TMEM156, CZIB, HMGCR, ADCYAP1R1, PHF24,
FBXO7, YKT6, ASF1A, CYB5R4, TESPA1, F10, PRDM16, RPS23, PROZ, TPSG1, ZC3H13, ZNF280A, LDAH, SDC1, NEURL1, RHPN1-AS1, POLM, DDAH1, AKAP13, SRP72, IPO8, CPT2, IKZF5, DDX43, GABRB1,
PRKAR1A, GTF2E1, FAM32A, XPC, ISG20L2, RFPL1S, SLC30A3, SGF29, CACNA1G, ALDH6A1, FBXO38, DCTN6, GAPDHS, NR2E1, CASP5, DYRK1A, NXF2, CDC16, RIN3, RFPL3, RAC2, UBE2D4, IFNA10, INTS9, MOB4,
MRPS18A, WDTC1, ACSL6, CDX2, MFAP3L, PPIP5K1, PRKAG2, RPS28, RASGRP2, NUFIP1, HERC6, POLR2C, CEP76, PRMT2, UNC119, RRAGB, CREBZF, CUL4A, RNASEH1, ACAP2, DOC2A, SGTA, CIRBP, PPP1R2, GM2A,
DR1, CASP8AP2, GGTLC2, LARP4B, HFE, INHA, GABRR2, TBC1D22A, CACTIN, TRIM48, GOLT1B, ZNF174, EIF2S1, TMEM70, HP1BP3, PIGF, MAP1LC3B, WDR73, LYZL6, NME1, ELP3, AIMP1, METRN, OAZ2, SLC25A6,
ARL2BP, DDX28, DDX18, LAMTOR3, MGAT1, ATG10, TSLIG2, RPS27, TP63, CPS1-IT1, RBM8A, ZNF200, PITPNC1, NCK2, HIC1, C4BPA, ITCH, RAD21, RCL1, HUS1, COMMD10, DIPK1A, H2AJ, ZMYM3, PLCH1

Down-regulated or lower (300):
ADRA1B, ADRA1D, AGR2, AHI1, AKAP4, ALLC, ANP32A-IT1, APBA1, ARHGAP33, ARHGEF16, ASIC4, ASMTL-AS1, ASS1, ATAD3A, ATF2, ATF7IP, ATP4A, ATP4B, AURKC, AVPR2, BAZ2A, BCL2L10, BNIP1, BOK, BPY2,
BTBD7, BTG4, BUB1, CADM4, CARD10, CCDC134, CCDC28B, CCHCR1, CENPO, CEP131, CEP152, CHRNA4, CHRNB1, CIITA, CIZ1, CMKLR2, CNGB1, CNOT9, CNTNAP3B, COQ8B, CPLANE1, CPLX2, CRABP2, CRYBG2, CRYGC,
CSF1, CSF2, CSF2RA, CST8, CTNS, CYLC1, CYP2F1, CYP2R1, DBH, DCHS2, DDR1-DT, DHODH, DHX34, DLX4, DNAAF8, DPP3, DYM, DYRK1B, EBI3, EFCAB6, EFNA2, ELOA2, ELP6, ERC2-IT1, ERICH1,
ESRRB, ETAA1, ETV2, EXO5, EXOSC1, EXT1, F2RL3, FAM3A, FAM86B1, FAM90A1, FASTKD2, FBXO22, FBXO46, FEV, FKBP14, FMO6P, FOXB1, FOXD3, FOXL1, FOXN1, FRMD4B, GADD45GIP1, GDF15, GFER, GFRA2,
GFRA3, GMEB2, GNAT1, GNAT3, GNL3LP1, GNRH1, GOLGA2P5, GON4L, GPR25, GPR4, GPR75, GTSE1, H4C4, H4C6, HAT1, HCFC1, HCN2, HGF, HLCS, HOXB8, HS3ST1, HS3ST3B1, HSPA1L, HYDIN, HYOU1,
IFNA6, IL10, IL23A, IL36R, INO80B, INSRR, IRS4, JPH2, KCNAB3, KCNJ14, KCNK13, KCNK15, KCNQ3, KDM8, KIR3DX1, KPTN, KRT23, KRT76, KSR1, LAP3, LBX1, LGALS4, LHX5, LIMD1, LMO1,
LOC100129648, LOC100287483, LOC646934, LOC730227, LPL, LRIT1, LRRC41, LY6G6E, LYPLA2P1, MAP7D3, MEX3D, MIER2, MINDY2, MLL4, MOS, MRM1, MROH9, MSH4, MTNR1A, MTRF1L, MUC6, MUSK, MYCT1, MYH15, MYO7A,
NAALADL1, NAV3, NCAPD2, NCAPG, NCLN, NDUFB7, NENF, NIN, NKAIN1, NKX3-2, NKX6-1, NOP14-AS1, NOX3, NPHS1, NPR1, NRF1, NSDHL, NUDT7, OPRM1, ORC1, OSBPL10, OSM, PAQR5, PAX8, PBOV1,
PCDHA10, PCDHA2, PCDHB17P, PCDHGA11, PCNX2, PDE10A, PHC3, PHLDB1, PIN1P1, PLEKHM1, PLEKHS1, PML, POU6F1, PPIAL4A, PRDM10, PRDM13, PREX2, PRG4, PRKAA2, PRKCG, PRRG2, PSTPIP1, PVT1, PYGO1, QPCTL,
RAI1, RAP1GAP, RARB, RFC1, RFTN1, RPA4, RPN1, RPS2P45, RPS3A, RRP1, RRP8, RTEL1, RXFP3, SCAND2P, SEC14L3, SEC24D, SEMA3B, SH3BP2, SIGLEC5, SLC22A13, SLC25A21, SLC25A42, SLC29A2, SLC38A1, SLC66A1,
SLC6A2, SNX7, SOX1, SPACA1, SPATA6L, SPN, SSTR5, TACR1, TAFAZZIN, TAPT1, TBX19, TCOF1, TEKT2, TEP1, TEX41, TLE3, TLR6, TMEM209, TMEM238L, TNK2, TNR, TRMT44, TRPC3, UBOX5, UBXN1,
UCP1, UCP3, USP20, USP22, VENTXP1, VEZT, VHL, VN1R1, VPS50, VWA7, WDR62, YY2, ZBTB7B, ZCCHC4, ZFP30, ZFR2, ZIC4, ZNF142, ZNF276, ZNF335, ZNF41, ZNF771, ZNF821, ZSCAN12, ZZEF1
